BE-82-MI84_0.1uM
Homo sapiens, Harmonizome dataset NIBR DRUG-seq U2OS MoA Box Gene Expression Profiles

Dose=0.1uM, Pamidronic Acid, Farnesyl Pyrophosphate Synthase Inhibitors targeting FDPS (Novartis, 4674)

Link: https://pubchem.ncbi.nlm.nih.gov/compound/4674
Set type: drug perturbation
Association: gene-drug perturbation associations by differential expression of gene following drug perturbation
Measurement: gene expression by RNA-seq

Increased expression (2):
- RHOG (ras homolog family member G)
- TRMT112 (tRNA methyltransferase activator subunit 11-2)

Decreased expression (1):
HLA-C
